Organism: Homo sapiens
Source: Enrichr library RNAseq Automatic GEO Signatures Human
Set type: genes differentially expressed between conditions of a GEO RNA-seq study

Up-regulated or higher (250):
ABCA12, ABCG2, ACER2, ACTRT3, ADGRF4, ALDH1A3, ALOX5, ANKRD22, AOX1, ARHGAP26, ARID5B, ARL6IP5, ARMCX2, ARPC3, ASPH, ASS1, ATP13A3, ATP2B4, ATRNL1, ATXN7L3B, AZIN1, B2M, B4GALT1, BIRC3, BPGM,
BPIFA1, BRWD3, BTG2, BTN3A1, BTN3A3, C3, CAB39, CASP4, CAST, CAV1, CAV2, CCDC83, CCL20, CCL22, CCL28, CCNYL1, CD68, CDC14B, CDH26, CEACAM5, CEMIP2, CFB, CHI3L2, CLEC3A, CLGN,
CMYA5, COL3A1, COX7C, COXFA4L3, CP, CPEB4, CPHL1P, CREG2, CRH, CTSS, CXCL10, CXCL8, CYB5R1, CYP1A1, CYP1B1, DAPK1, DAPP1, DEFB4B, DENND2C, DEPP1, DHRS2, DPY19L2P1, DYRK2, EEIG2, EGLN3,
EHF, ELL2, ELOVL3, ELOVL5, EPAS1, ERBB4, ERI1, ERMP1, FBN1, FBXO32, FBXW10B, FUT9, GABARAPL1, GALNT5, GASK1B, GBP1, GBP2, GBP3, GCNT1, GFPT2, GJA1, GK, GLDN, GPR87, GPRIN3,
GPX8, GSTA1, HLA-B, HLA-C, HNMT, HOXA5, HS6ST2, HSD17B11, HSPB8, ICAM1, IER3, IFI44, IFIT2, IGFBP3, IGSF1, IKBKE, INPP4B, IRAK2, ITGAM, ITPR1, KCNJ3, KIAA1217, KLF10, KLF5, KLHL5,
KLK6, KYNU, LAMB3, LAMC2, LCN2, LCP1, LHFPL2, LIFR, LIMA1, LIN7A, LXN, LYN, MALL, MAML2, MANEA, MAP3K8, MBNL2, MC4R, MECOM, MFSD1, MGST1, MPZL2, MR1, MXD1, MYNN,
MYOF, NAMPT, NCOA7, NEDD4L, NEDD9, NFE2L2, NFKBIZ, NPY1R, NTN4, OAS1, OAS3, OPTN, OR2AF1P, OSMR, OTULINL, PARP14, PDE5A, PDGFRL, PDK4, PEX11A, PLCXD3, PLIN2, PMAIP1, PON2, PPARG,
PROS1, PRSS12, PRSS23, PSMB8, RAB15, RASSF5, RDX, RGS16, RGS2, RHOBTB3, RND1, RPS6KA3, S100A12, S100A7, S100A8, S100A9, S1PR3, SAA1, SAA2, SAMD9, SAT1, SELENOP, SELL, SERPINA3, SESTD1,
SGMS1, SH2D4A, SIGLEC15, SLC16A9, SLC27A2, SLC44A1, SLC6A14, SLC7A11, SLFN5, SLPI, SMIM30, SNPH, SOX9, SPATA9, SPOCK1, ST3GAL1, STEAP1, STK39, STS, STYK1, SYT10, SYTL5, TAP1, TAP2, TAX1BP1,
TET2, TGFA, TGFBI, TMEM150C, TNF, TNFAIP2, TNFAIP3, TNFRSF11B, TNFRSF21, TNS3, TRIB2, TRIM16L, TRIM2, TRIM31, TSKU, TSPAN12, TSPAN5, TULP3, TXNIP, TXNRD1, UBD, WLS, ZC3H12C, ZHX1, ZNF185

Down-regulated or lower (250):
SMAD6, SLAIN1, TRIM65, C17orf58, LARGE1, ERGIC1, APBB2, HCK, FZD1, VASH1, SIPA1L1, CEP126, CA5B, JAG1, RLN2, PLCB4, BMPR1B, FOXA1, GLUD1, STARD13, MZB1, CRNKL1, SLC29A2, PGK1, NR4A3,
SLC27A4, GSTZ1, MAGED2, PXDN, GET1, S100A10, LRATD1, MOAP1, AXIN2, ITGA2, ABHD2, WIPI1, FHL1, KRT81, ENTPD5, LPCAT1, SHH, SLC26A2, HEY2, RASSF8, COX6C, PLEKHH2, ADAM2, MET, CA8,
C12orf75, ADAMTS19, SFXN2, COQ6, CREB3L1, NTN1, SIPA1L2, IGFBP5, ST6GALNAC2, SYTL4, BMP7, SAMD11, EPHA4, ALDH3B2, SOX3, NHERF2, GSKIP, MAPT, AKAP1, NRP1, TMEM268, SLC25A29, PCDH7, SOX2, XBP1,
PPL, DPYSL2, FGFR4, GINS1, PPIF, ELAPOR1, FGFR1, LTBP1, S100A14, MMP1, DNAJC22, AACS, BICDL1, TTC6, AIF1L, INHBA, CPD, FAM161B, THBS1, TCEAL1, CMBL, S100A6, GGA2, LSS, EARS2,
CPT1A, ITIH6, ZNF804B, CRAT, NCOA4, AMIGO2, RGS22, MYO1C, RAD17P1, LMBR1, MIPEP, PITPNC1, DMRTA1, ENO2, MICAL1, ARHGAP8, RAB30, ZFYVE21, DNAJC2, SLC24A3, GTF3C1, DTNA, SYT7, HMCN1, RPAIN,
GRB14, SOCS2, PBX3, KCNK5, TSPAN1, SUSD2, FREM2, ABCC5, SLC35C1, DKK1, TUBA1A, SFMBT2, EML1, MSMB, PMP22, CREB3L4, MUCL1, CD9, PDE8A, SEPTIN10, MARCKS, LRIG1, PDIA5, TGFB3, MFSD6,
CA2, C3orf70, AMOTL1, P2RX4, ADAMTS9, PKIB, KIF5C, GSTM3, PARM1, KIF1A, XYLT1, SYNDIG1, FLNB, S100A16, ISOC1, KCTD15, EPHA7, AGR2, IL4R, GNA14, BNIP3, BRINP2, RET, CCDC47, CD24,
SACK1B, EFNB3, SORCS1, TNFRSF19, ACLY, SPDEF, BRME1, CACNG4, TOM1L1, GPER1, C9orf152, EFHD1, SERPINB6, ATP8B2, BBOF1, ATP1B1, COBL, TOP6BL, ARSG, PKP1, KAZALD1, UGT2B15, UPK3BL1, RHOQ, PTMS,
AGR3, RDH10, TP53, SOX4, HIP1, IGSF3, RNF32, DNPEP, EFR3B, PLAT, SNX29, NIN, ATP2C2, CAPN9, DCAF4, CRY2, GALNT12, SHANK2, FZD4, SLC2A10, SIM1, RABEP1, PKIA, GPHN, AK4,
ATL3, EMP2, GNPNAT1, LDLRAD4, TFF3, BLVRA, SEPTIN5, MRTFB, UBE2QL1, SMS, ESR1, RAB3D, STAT6, SOWAHC, YBX2, TRIM3, SCUBE2, GNAQ, ANXA6, TSPAN3, RBL2, SGPP1, TRUB2, FGFR2, GPC6

Set: Activator Zrf1 Progression Endocrine GSE104675 1
Study: GSE104675
